Compound: nimodipine
Species: Homo sapiens
Database: DSigDB
Evidence: expression signature from Connectivity Map microarrays

Down in HL60 cells (1):
HCAR3

Up in HL60 cells (13):
- THBS1 (thrombospondin 1)
- DOCK4 (dedicator of cytokinesis 4)
- CD38 (CD38 molecule)
- MAFB (MAF bZIP transcription factor B)
- KYNU (kynureninase)
- GNG11 (G protein subunit gamma 11)
- CD86 (CD86 molecule)
- PLSCR1 (phospholipid scramblase 1)
- FTH1 (ferritin heavy chain 1)
- SDC2 (syndecan 2)
- TIMP1 (TIMP metallopeptidase inhibitor 1)
- PDE4B (phosphodiesterase 4B)
- ABCA1 (ATP binding cassette subfamily A member 1)
